Gene list: Cisplatin-2 mg/kg in Saline-Rat-Bone marrow-3d
Species: Rattus norvegicus
Database: Enrichr library DrugMatrix
Set type: genes differentially expressed in rat or human cells and tissues after a compound
Resource: https://ntp.niehs.nih.gov/drugmatrix/

Up-regulated or higher (326):
Acaa2, Acsl4, Acta1, Acyp1, Adora3, Afg3l2, Alas1, Alas2, Alpk3, Amfr, Ankib1, Ankmy2, Ankrd13c, Anxa1, Ap1s2, Apoa1, Arl8b, Arrb2, Asic3, Asxl1, Atp2b1, Atp5f1a, Atp5mc3, Atp6v1a, Aurkc,
Baat, Banf1, Baz1b, Bcap31, Bin1, Bkgd, Bpgm, C1qbp, C1qc, C2, Ca2, Capn15, Carhsp1, Cbln2, Ccl6, Ccng1, Ccr1, Ccz1, Cd1d1, Cd48, Cd74, Cdc42ep3, Cdh1, Cdk1, Cdk19,
Cdkn2c, Cdv3l1, Ceacam1, Cebpd, Cert1, Chd4, Cic, Cks2, Clec4a3, Cox18, Cox7b, Cpne3, Cr1l, Cstb, Ctla2a, Ctsh, Cul3, Cxcl12, Cyb5a, Dapk1, Ddx27, Ddx42, Ddx6, Degs1, Dennd5a,
Dhrs1, Diaph1, Dnajc8, Dnajc9, Dnase1l3, Dohh, Dusp2, Dusp7, Dync1li2, Eef1b2, Eif3a, Eif3h, Emb, Esd, Etfb, Exoc3l4, F5, Faap24, Fabp4, Fam76a, Farsb, Fcgrt, Fcna, Fcnb, Fgl2,
Fhl1, Fth1, Fundc1, Gch1, Ggh, Ghdc, Gins1, Glod4, Glod5, Glul, Gpnmb, Gripap1, Grn, Gsr, Gsta2, Gstp1, H1f0, Hk1, Hmbs, Hmgb1, Hmgn1, Hmox1, Hnrnpf, Hnrnpk, Hprt1,
Hspe1, Ibsp, Immt, Iqgap3, Irf7, Jagn1, Kank1, Katnbl1, Kcna2, Kdelr2, Klf6, Lage3, Larp4b, Lcp1, Lcp2, Lgals3, Lgals3bp, LOC100910973, LOC120101643, LOC366772, LOC685548, LOC690109, Lrba, Lsm5, Lyl1,
Lyz2, Maf, Marcks, Mdh2, Med1, Memo1, Mfn2, Mgat3, Mgmt, Mier1, Minpp1, Mki67, Mknk1, Mkrn1, Mmp2, Mrps11, Mrps30, Mrps5, Myadm, Myl11, Ncapd2, Ndufa5, Ndufb5, Ndufb7, Nedd4,
Net1, Nfe2l2, Nipsnap3a, Nme1, Nme2, Nomo1, Notch2, Npc2, Nptn, Nptxr, Npy, Nup93, Oas1k, Ogfrl1, Optn, Oser1, Oxr1, Pabir1, Pacc1, Pcbp1, Pecr, Pitrm1, Pkd2, Pklr, Plbd1,
Pld2, Polr2f, Pom121, Popdc2, Ppp4r3a, Prc1, Prelid1, Prf1, Prkar2a, Prph, Prps1, Prr13, Prr14, Psma2, Psma4, Psma6, Psme1, Psme2, Ptpn11, Ptpn6, Pts, Pyroxd2, Qki, Rab5if, Rab6a,
Rac1, Racgap1, Rai14, Ranbp9, Rbbp6, Rbis, Rbm17, Rbm25, Rbm3, Rbpms2, Rheb, Rnaset2, Rnf10, Rnf130, Rpl23, Rpl6, Rps19, Rps20, Rps8, Rraga, Rreb1, Rrp7a, RT1-Da, RT1-DMb, Samd9,
Scn4a, Sdcbp, Sdf4, Sec31a, Serpini2, Sert1, Sike1, Slc39a8, Slc40a1, Slc6a18, Slc7a9, Smad5, Smap2, Smox, Snrnp200, Snrpel1, Snx2, Snx3, Snx5, Sod1, Son, Sparc, Spcs3, Spon2, Spop,
Src, Srgn, Stard7, Sypl1, Tacc3, Tacr1, Taf4, Taldo1, Tarbp2, Tcaf1, Tceal8, Tgfbr1, Tgoln2, Thpol1, Thrap3, Tmed7, Tmed9, Tmem86a, Tmod3, Tnf, Tnfsf13, Tpm2, Tpt1, Tsc22d4, Ttn,
Tubb4b, Txn1, Txnip, Tyrobp, Uba2, Ubl3, Ubr7, Uqcrh, Usp33, Vdac2, Vdac3, Vim, Vmp1, Vps51, Wbp2, Wdr1, Wdr13, Xpo1, Ybx3, Ypel4, Zfhx4, Zfp36l2, Zfp598, Zfp638, Zmat2,
Zranb2

Down-regulated or lower (274):
Abcb10, Abtb1, Acp5, Acta2, Actl6a, Adprs, Akap8l, Akt2, Alad, Alox5ap, Ankrd13a, Anp32e, Ap2m1, Arap1, Arf5, Arhgap45, Arhgdib, Arhgef12, Arl2bp, Arl4a, Arl5c, Arl6ip5, Arpc1b, Asb8, Asns,
Atp1b3, Atp5f1d, Atp5mc2, Atp6v1c1, B3GNT1, Babam1, Bach1, Bag6, Bap1, Bckdk, Blk, Bloc1s2, Blzf1, Bms1, Bnip3l, Bst1, Btg2, Bzw1, Calm2, Capn1, Cd36, Cd37, Cdc25b, Cdip1, Cdipt,
Cdr2, Cenatac, Cfl1, Cggbp1, Chd3, Chordc1, Chtopl1, Clns1a, Cmtm7, Cnot8, Cnp, Cnppd1, Cnpy3, Cope, Cops9, Copz1, Cox5a, Cox7a2l, Csrp1, Ctsz, Cxxc5, Cyb561a3, Cybc1, Ddx39a, Ddx54,
Dennd4b, Dpp4, Dpp7, Dus1l, Ebf1, Eef1e1, Eif2ak1, Eif2s1, Eif4a1, Erp29, Etnk1, Eva1b, Ezh1, Fam120a, Fam89b, Fbxl5, Fech, Fem1b, Fen1, Fermt3, Flna, Furin, Fxr2, Gabarap, Gda,
Git2, Glcci1, Gmfg, Grk2, Gtpbp2, Hck, Hdac1, Hemgn, Hipk1, Hmces, Hmga2, Hmgb2, Hmgn3, Hnrnpa1, Hnrnpm, Hopx, Hp, Hspa8, Ifrd2, Il16, Il2rg, Ip6k1, Isy1, Kansl2, Kcnn4,
Kel, Khk, Pnp, Kmt5a, Lcn2, Ldha, Ldhal1, Lig1, Lig4, Limd2, Lmo4, LOC120102456, LOC682398, Lrg1, Lsm14a, Lsm8, Lsp1, Lyar, Macroh2a1, Maf1, Mat2b, Mbd3, Mepce, Mmp14, Mmp9,
Mpp1, Mpst, Mrpl28, Mrpl9, Mrps23, Msl2, Mvd, Myh9, Ncaph2, Ndel1, Nedd4l, Nop53, Nr1h2, Nsun2, Numa1, Nup153, Nxt1, Ogt, P4hb, Pgk1, Pgls, Pik3cd, Pkib, Plac8, Polr1h,
Polr2g, Ppp1ca, Ppp1cc, Ppp1r18, Ppp2r1b, Ppp3r1, Prdx1, Prdx2, Prg2, Prkag1, Psmb10, Psmb3, Psmb7, Psmc4, Psmd13, Psme4, Ptp4a3, Ptpa, Puf60, Rab27a, Rack1, Raly, Ran, Rassf5, Rbm10,
Rmi1, Rnpep, Rnps1, Rpl10, Rpl10a, Rps10, Rps15, Rps17, Rps3a, Rps6, Rpsa, Rsad2, S100a4, Sae1, Sdf2l1, Selenow, Serf2, Serp1, Sfpq, Sit1, Slc30a9, Slc3a2, Sox4, Sptbn1, Srp68,
Srsf3, Srsf5, Stk38, Stmn1, Stmp1, Supt16h, Syk, Syvn1, Tcp1, Tcp11l2, Tfrc, Timm13, Tln1, Tmbim6, Tmcc2, Tmed2, Tmem134, Tmem14c, Tmem223, Tmem256, Tmem50a, Top1, Tpcn1, Tprg1l, Trak2,
Trim28, Trir, Tspan8, Tuba1b, Tubb5, Ube2b, Ubqln1, Ubqln4, Ucp2, Unc93b1, Urah, Urod, Use1, Uso1, Usp3, Usp7, Vps36, Vwf, Wdr45, Wipf1, Xpo7, Ypel3, Zfand6, Zfp219
